Organism: Homo sapiens
Source: Enrichr library RummaGEO DrugPerturbations 2025
Set type: genes differentially expressed after treatment with a drug or compound
Resource: https://rummageo.com/

Up-regulated or higher (472):
A4GALT, ABCG2, ABHD4, ABI3, ABLIM3, ABTB2, ACHE, ACKR3, ACSL5, ACTG1, ADAMDEC1, ADAMTS15, ADAMTS2, ADAMTSL1, ADCY9, ADM, AFAP1L2, AGXT, AHRR, AJUBA, AKAP12, AKAP17A, AKR1D1, ALDH1A3, ALDH2,
ALDH3A1, ALDH3A2, ALPP, ALS2CL, AMIGO2, AMPD3, ANKRD13C, AOPEP, APCDD1L, APOL1, APOL2, AREG, ARHGEF26, ARL4C, ARMC9, ARNT2, ASCL1, ASMTL, ATAT1, ATF3, ATG16L1, ATOH8, ATP10D, ATP11A, ATP2A2,
ATP6V0E2, B2M, B4GALT1, BACE2, BAIAP2L2, BCL3, BIRC3, BMF, BMPER, BOD1, C1QTNF1, CABLES1, CACNA2D3, CALB2, CARD10, CAVIN3, CCDC141, CCDC9B, CCL2, CD9, CDA, CDC42BPA, CDCP1, CDK15, CDK5RAP2,
CDPF1, CEMIP, CEP250, CES2, CES4A, CFAP99, CFLAR, CHDH, CHPF2, CHRM1, CHST8, CLMP, CLTCL1, CNN2, CNTN5, COL14A1, COL18A1, COL1A1, COL23A1, COL4A6, COL5A1, COL7A1, COLEC10, COXFA4L3, CPNE7,
CRIM1, CRISPLD2, CRMP1, CSGALNACT1, CTSA, CTTN, CXCL8, CYB561A3, CYB5A, CYB5R3, CYP19A1, CYP1A1, CYP1A2, CYP1B1, CYP2A6, CYP2B6, DBH, DCLK1, DCN, DDB1, DENND2A, DENND3, DEPTOR, DGKD, DHRS3,
DNAH5, DNAJC5B, DNMT3L, DOK7, DYDC2, EDC3, EDIL3, EFNA5, ELFN2, ENGASE, EPGN, ERCC6, EREG, ESPN, ETS2, EVC, EXT1, F13A1, FAM107A, FAM167A, FAM171A1, FAM43A, FAT2, FBLN1, FCMR,
FHDC1, FLNA, FMN1, FOSL1, FOSL2, FRMD4A, FRMPD4, FST, FTSJ1, FUCA1, FZD7, GADD45A, GALNT10, GALNT2, GALNT5, GAS6, GDF15, GFPT2, GIMAP6, GLDN, GLIS1, GNAZ, GNGT2, GPAM, GPAT3,
GPR157, GPRC5A, GPX3, GSDME, HCN2, HCN4, HECW2, HEG1, HES2, HIPK2, HLA-A, HLA-B, HLA-C, HLA-F, HNF1A, HOOK2, HSD17B3, IARS1, ICAM1, ICOSLG, IER3, IGF2BP1, IGFBP1, IGFBP3, IL15RA,
IL17RB, IL24, IL31RA, IL32, INSYN2B, IQCN, IRS2, ITGA11, ITGB2, ITGB3, ITGB4, ITIH5, JARID2, JUN, KCNG1, KCNK6, KIAA0930, KIAA1671, KIFC3, KLRC2, KYAT1, LACC1, LACTB, LAMA4, LAMP3,
LDHA, LDLR, LGR5, LHFPL2, LHFPL6, LPCAT1, LPIN3, LRCOL1, LRIG1, LRP10, LRP5, LRP8, LRRC8A, LTF, LUM, LYVE1, LYZ, MAFF, MAGED4, MB, MB21D2, MBL2, MCCC1, MEAK7, MEGF6,
MFNG, MICALL2, MLLT1, MLXIPL, MMP12, MMP14, MMP2, MMP24OS, MN1, MOK, MPRIP, MRAS, MROH1, MROH2A, MUC1, MUSK, MXRA7, MYADM, MYH9, MYO10, MYO15B, MYOF, NABP1, NANOS1, NBPF19,
NCKAP5, NDST1, NEDD9, NFE2, NHERF2, NHERF4, NKAIN1, NKD2, NLRC5, NNMT, NPEPPS, NR2F1, NTF3, NTN4, NTNG2, NXN, OLFML3, OR2I1, OR2T8, OR4E2, OSBP2, PACSIN2, PAPPA, PARD6B, PCSK5,
PCSK6, PDE7B, PDLIM2, PFKP, PGA4, PGPEP1, PHOSPHO1, PIEZO2, PIP5KL1, PIRT, PKM, PKN2, PLA2G4A, PLA2G4C, PLA2G4E, PLA2G4F, PLEC, PLEKHF1, PLEKHG4, PLEKHS1, PLOD2, PLPP6, PLXNA3, PNMA1, PNPLA3,
PORCN, POTEF, PPP1R15A, PPP3CA, PRKCA, PRKCG, PRKD3, PTPRJ, PTTG1IP, PXDN, PXK, PZP, RAB7B, RASD1, RASD2, RIPK2, RIPOR3, RNASE7, RNF223, ROBO1, RRAD, RUNX1, RUNX2, S100A8, SAMD4A,
SCARB1, SCG5, SDC3, SEC14L2, SEC14L3, SEL1L3, SELPLG, SEMA4A, SEMA4F, SEPTIN9, SERPINB2, SERPINE1, SH3BGRL3, SH3BP4, SH3GL1, SHH, SHISA2, SHISAL1, SIRAL2, SLC12A7, SLC14A1, SLC1A5, SLC20A2, SLC22A13, SLC22A4,
SLC23A1, SLC25A18, SLC25A37, SLC26A2, SLC2A1, SLC2A6, SLC37A1, SLC37A2, SLC45A4, SLC47A1, SLC6A6, SLC7A11, SLC7A5, SLC9A9, SMAD3, SNED1, SNX18, SOCS2, SP6, SPINK4, SRGAP2, SRGN, SRXN1, SSH1, ST3GAL5,
STC2, STK17B, STON2, STS, STX11, STYXL2, SUSD1, SUSD4, SYNJ2, SYT15B, SYT2, TAC1, TAPBP, TENM2, TENM3, TFAP2A, TGFA, TGM2, THBS1, TIPARP, TLR5, TMEM138, TMEM156, TMEM158, TMEM178B,
TMPRSS11E, TNFAIP2, TNFAIP3, TNFRSF11A, TNFRSF25, TNIP1, TNS3, TP53I3, TPCN1, TPM1, TPM4, TPRA1, TRAF1, TRIM10, TRIM15, TRIM16, TRIM55, TRPM8, TSKU, TTR, TUBA1A, TUFT1, TXNRD1, UBD, UGCG,
UGT1A1, UGT1A3, UGT1A4, VASN, VAT1, VDR, VEGFA, VSIG2, VSTM2L, VWCE, WDR1, WNT7B, XKRX, YIF1B, ZBED11, ZFYVE28, ZIC2, ZMIZ1, ZMIZ2, ZNF367, ZNF395, ZNF474

Down-regulated or lower (441):
A1CF A2M ABCA12 ACP3 ACSM2A ACSM2B ACSM3 ACSM5 ADCY8 ADGRB2 ADGRF5 ADGRG1 ADGRG5 ADGRL3 ADGRV1 ADH1A ADH1B ADH1C ADH6 ADH7 ADTRP AFM AGR2 AHNAK AHNAK2
AHSG AKR1C1 AKR1C2 ALCAM ALDH1B1 ALDH8A1 ALDOB AMOTL1 AMPH ANGPTL3 ANKRD33B ANKRD65 ANLN ANPEP ANXA10 ANXA13 ANXA4 APOA2 APOBEC3C APOC1 APOH ARHGAP20 ARHGAP29 ARL4A ATP2B4
ATRN AUTS2 B3GNT3 B4GALNT3 BAAT BARD1 BCAM BCHE BCL2 BCL2L11 BDNF BHLHE41 BLNK C1QL1 C1QTNF7 C4A C4B C4orf46 C5 CA2 CA9 CACHD1 CACNA1C CAMK2D CAV1
CAV2 CAVIN2 CBLN2 CCDC152 CCDC3 CCDC85A CCN2 CD180 CDC20 CDC42BPG CDC42EP4 CDCA8 CDH17 CDH6 CELF2 CELSR2 CENPF CFH CFHR1 CFHR4 CGN CHI3L1 CILP CKAP2L CLIC5
CLU COBLL1 COL21A1 COL3A1 COL8A1 CPB2 CTDSPL CTTNBP2 CUX2 CX3CL1 CXCL10 CXCL13 CXXC1 CYP2C18 CYP2C8 CYP2E1 CYP4A11 CYP4F22 CYP4X1 CYP4Z1 CYRIA DAPK2 DCDC2 DDIT4L DEFB1
DEPDC1 DGAT2 DHDDS DIO2 DKK1 DNAH7 DOCK11 DPYD DPYS DUSP10 ELOVL2 ELOVL7 EMP1 EPHA3 ERICH5 ESCO2 EYA4 F2RL1 FAM111A FAM13A FAM180A FBF1 FGB FGG FLRT2
FMO3 FN1 FOXA1 FOXM1 FRAS1 FREM1 FREM2 FRMPD1 FZR1 GALNT1 GATM GC GFRA1 GHR GJA1 GPC6 GPM6A GPNMB GPR88 GPRIN3 GRAMD1B GRB14 GRB7 GRM3 GSTA1
GSTA2 GTF2H2C GUCY1A1 H2AC11 H2AC4 H2BC17 H3C7 H4C15 HABP2 HAO2 HELLS HHEX HJV HMGCS2 HMMR HPGD HPX HSD17B13 HSD17B6 IFT80 IGFBP5 IGFL1 IL18 IL33 INHBC
INPP5D IP6K3 ITGA1 ITGA6 ITGA7 ITGB6 ITIH1 ITIH2 ITIH4 JADE2 JAG1 KCNH8 KCNJ3 KCNJ8 KCNQ5 KCTD16 KDR KIF11 KIF18A KIF20A KITLG KLF10 KLHL4 KNG1 KRT14
KRT4 LAD1 LAMA1 LAMB1 LGALS8 LIN7A LMNB1 LPL LRRC8B LRRTM3 LSP1 LTBP3 LYPD1 MAP4K2 MAST4 MCTP1 MGAM MGAM2 MGP MINDY4 MKI67 MMP13 MOB3B MRO MRS2
MSI2 MYL1 NAV2 NDST4 NECTIN3 NELL2 NEURL1B NOTCH1 NPR1 NPY2R NR1D1 NRXN1 NRXN3 NT5E NUDT3 NUSAP1 NYAP2 OCLN OGDHL OLFML2A OSR1 PAPSS2 PAQR9 PARM1 PCDH18
PCDH20 PCDH7 PCOLCE PDE1A PDE3B PDE5A PDE8B PDGFRB PDK4 PDZK1IP1 PEG10 PFKFB3 PGCKA1 PGLYRP2 PIGR PIK3R1 PITPNM3 PKIB PLA1A PLCL1 PLCXD3 PLG PLGLB1 PLGLB2 PLK4
PLPP3 PLPPR2 PLXDC2 PLXNA2 PM20D1 PON1 POSTN PPARGC1A PPL PPP1R1A PPP1R3B PPP1R3C PRC1 PRKG1 PRKG2 PRLR PROC PRRT1B PSMA7 PTGFR PTN PTPN3 PTPRQ PWWP3B RAB33B
RAB37 RAB3B RAPGEF4 RARA RASGEF1B RBM47 RDH16 RGS4 RHOBTB3 RHOU RIMS1 RNF150 ROBO2 RORB RSPO3 S100A10 SAMD11 SCARA3 SCD SCEL SCGN SCN1B SCNN1A SELENOP SEMA3A
SEMA3C SEMA3D SEMA3E SERPINA4 SERPINA5 SERPINA7 SERPINA9 SERPINC1 SERPINF2 SERPING1 SESN3 SETBP1 SFRP2 SGK1 SH3RF2 SIM1 SIPA1L2 SLC17A4 SLC22A1 SLC22A10 SLC22A7 SLC27A3 SLC29A1 SLC2A2 SLC38A4
SLC40A1 SLC48A1 SLC4A4 SLC6A1 SLC6A15 SLCO1B1 SLCO4C1 SLIT2 SLIT3 SLITRK6 SLTM SMC4 SOS1 SPAM1 SPATS2L SPINK1 SPOCK3 SPRY1 SPTSSA SPTSSB SSTR5 ST6GAL1 ST8SIA4 STC1 SULF1
SYT13 TCF19 TDO2 TEKT1 TENT5A TF TFPI2 TGFBR3 THSD7A TIMP2 TJP3 TLE2 TMEM26 TMEM97 TMPO TNFRSF19 TNS2 TOP2A TPX2 TRIM45 TRMT9B TSPAN12 TTF2 TTR UGDH
UGT2A3 UGT2B10 UGT2B11 UGT2B15 UGT2B17 UGT2B7 UNC5CL VEPH1 VSIG1 VTN WDR72 ZBED3 ZFP36L2 ZG16B ZNF367 ZNF488

Gene set: GSE109565 12 V 4 GLYPHOSATE HUMAN
Study: GSE109565
